Organism: Homo sapiens
Source: Harmonizome dataset LINCS L1000 CMAP Chemical Perturbation Consensus Signatures
Set type: small molecule perturbation
Association: gene-small molecule associations by differential expression of gene following small molecule perturbation
Measurement: gene expression by L1000 assay

Increased expression (9):
- UNG (uracil DNA glycosylase)
- PKP1 (plakophilin 1)
- TGFBR2 (transforming growth factor beta receptor 2)
- MYBPH (myosin binding protein H)
- GOT2 (glutamic-oxaloacetic transaminase 2)
- GPR88 (G protein-coupled receptor 88)
- FXYD3 (FXYD domain containing ion transport regulator 3)
- IPO13 (importin 13)
- POLR2I (RNA polymerase II subunit I)

Decreased expression (7):
- SRC (SRC proto-oncogene, non-receptor tyrosine kinase)
- FBXL12 (F-box and leucine rich repeat protein 12)
- RAB20 (RAB20, member RAS oncogene family)
- PSMF1 (proteasome inhibitor subunit 1)
- SYNGR3 (synaptogyrin 3)
- PLCB3 (phospholipase C beta 3)
- DDX27 (DEAD-box helicase 27)

Gene list: BRD-K36054906
